# Amiodarone-37.04 uM in DMSO-Rat-Primary rat hepatocytes-0.67d

Organism: Rattus norvegicus
Source: Enrichr library DrugMatrix
Set type: genes differentially expressed in rat or human cells and tissues after a compound
Resource: https://ntp.niehs.nih.gov/drugmatrix/

Up-regulated or higher (309):
Map2k1, C1qbp, Commd9, Bex3, Nedd4, Nlgn2, Etf1, Comtd1, Ctsf, Atp6v1a, Tmem254, Sars1, Esam, Eif3g, Gstp1, Npm1, Fkbp1a, Canx, Tprg1l, Nme6, Vldlr, Rnps1, Rragd, Hsd3b7, Dclre1a,
Psmd2, Chac1, Dpp7, Thada, HIAT1, Gck, Tceal9, Mthfd2, Abcc2, Chst10, Lars1, Pum3, Degs1, Mag, Esd, RGD1565157, Atp6v1c1, Osbp, Iars1, Nme2, Commd8, Rheb, Slc17a5, Gdi2, Vps51,
Stbd1, Sc5d, Slpi, Dot1l, Enc1, Wdr12, Grn, Kpna3, Bhlhe40, Egln1, Mrps5, Txndc12, Fam91a1, Polr1h, Ctsl, Oser1, Washc5, Ldha, Shmt2, Rras, Vdac2, Prelid1, Plat, Tpm4, Gem,
Wbp2, Snx5, Dsp, Plekhb2, Arl8a, Smox, Idi1, Bag2, Slc38a2, LOC103690178, Eif5, Lmbrd1, Iah1, Ugp2, Olig1, Ubqln1, Adh1c, Tecpr1, Acta1, Pitrm1, Hadhb, Inhbe, Rps20, Atp6ap2, Elovl1,
Casp7, Acot9, Hmox1, Kcna2, Acly, Spns1, Skap2, Sub1, Nptxr, Pgk1, Ebpl, Cnih4, Pitpnb, Gtpbp2, Ube2f, Cyp51, Gpnmb, Dapk1, Msmo1, Vps29, Atp6v1f, Mapk6, Fads3, Rpsa, Arv1,
Skic8, Yars1, Stk10, Pecr, Ccn2, Ghdc, Gbe1, Decr1, Litaf, Ostf1, Apoe, Rps3a, Cdkn1a, Ldhal1, Dstn, Pelo, Ciao2b, Rps6, Commd6, Yae1, Tceal8, Prdx1, Abcf1, Ntmt1, Steap3,
Gipc2, Manba, Lss, Dennd5a, Gnptg, Btf3, Rnh1, Cdv3l1, Pgam1, Tgm2, Fez2, UGT1A6, Mknk1, Eif2s2, Cope, Tacr1, Nsmce2, Gars1, Asah1, Rpl39, Acsl1, Hmga2, Fasn, Acsl4, Hnrnpk,
Rpl23, Tmem147, Rab24, Ifrd1, Dgat2, Pole4, Gabarap, Cdc50a, Trnt1, Popdc2, Adm, Acsl3, Picalm, Wars1, Ap1ar, Lamtor1, Acaa2, Hmgcs1, Cyp1a1, Cnn3, Ctsd, Laptm4b, Eif2s1, Pabir1, Eef1g,
Cd63, Pmm2, Pdk1, Rnasek, Casp4, Fbxo6, Comt, Vps35l, Aldoc, Atp6v0b, Clcc1, Bdh2, Ybx3, Cstb, Tpp1, Hif1a, Bri3, Uap1l1, Ola1, Arl8b, Mgat3, Cavin3, Tes, Eif4ebp1, Rpl6,
Lamp1, Atp5f1d, Psat1, Ppp1r15a, Faap24, Ndrg1, Cyp2c22, Adora3, Pmvk, Hikeshi, Tmem256, Rufy1, Ero1a, Nsdhl, Bzw1, Xylb, Rps11, Armcx3, Tmem38b, Lgals3, Cept1, Slc2a1, Myh9, Sqle, Glmp,
Tollip, Farsb, Btg2, G0s2, Hexa, Hnrnpa1, Lamtor3, Bcas2, Pawr, Zfp36l2, C1h9orf85, Plin3, Slc3a2, Tars1, Clns1a, Pdlim1, Clta, Slc16a3, Acta2, Mvd, Atf3, Banf1, Tagln, Npc2, Adtrp,
P4hb, Pdcd6, Secisbp2l, Cops9, Psph, Gadd45a, Anxa5, Tmed10, Fermt2, Fads1, Acss2, Abhd17c, Sorbs2, Dusp3, Mgmt, Vegfa, Hadh, Vegfb, Ddx21, Pdcd2, Cpb2, Cd44, Hprt1, Hspb8, Hbs1l,
Clu, Sigmar1, Cox5a, Cnppd1, Sdcbp, Optn, Asns, Glod5, Trappc2l

Down-regulated or lower (291):
A2m, Adi1, Auh, Agrn, Agt, Akr1a1, Akr7a3, Alad, Alb, Alcam, Aldh3a2, Anapc2, Ang, Ankrd13c, Anp32a, Apcs, Apoa1, Apoa2, Apoc1, Arap1, Arf4, Arhgap8, Arl6ip5, Atosb, Atp5f1a,
Atp5mc3, Atp5po, Avpr1a, Azgp1, Babam2, Bcap31, C10h5orf15, C13h1orf115, C1s, C4bpb, Ca3, Calm3, Carhsp1, Cd14, Cd1d1, Cd302, Cdh1, Cdipt, Cdo1, Cfl1, Churc1, Cideb, Cldn3, Cmtr1, Cnp,
Copb2, Cox19, Cp, Cr1l, Creld2, Csrp1, Ctdsp1, Cxcl1, Cxcl10, Cxcl11, Cxcl16, Cyp26b1, Cyp2c6, Cyp2e1, Cyp3a18, Cyp4f6, Dab2ip, Ddx24, Ddx50, Ddx6, Dhrs1, Diaph1, Dlc1, Dnpep, Dram2,
Dynll1, Eef1b2, Ei24, Eif4e2, Eif5b-ps1, Ephx1, F10, F5, Fabp1, Fabp7, Fam32a, Fbxw5, Fkbp11, Fth1, Fxyd2, Gamt, Gc, Gclc, Gclm, Gda, Glul, Glyatl2, Gpx3, Gsr, Gstm1, Gsta3,
Gstt3, Gtf2h5, Gypc, Hao2, Havcr1, Hdhd5, Hmgn3, Hp, HSD3B, Hspa5, Hspe1, Irf1, Irf7, Isyna1, Itih3, Itm2c, Itpa, Kank1, Kdelr1, Khk, Lcn2, LOC100125365, LOC100910973, LOC120101643, Lsr,
Manf, Mdh2, Mgat1, Mgst1, Micos10, Mif, Mpc1, Mpnd, Mpp1, Mpst, Mrfap1, Mrpl16, Mrpl18, Mrps12, Msrb1, Mtarc2, Mxd4, Nap1l4, Ndfip1, Ndufa3, Ndufa5, Ndufaf8, Ndufb10, Ndufb11, Nfe2l2,
Nipsnap1, Nipsnap3a, Nit1, Nqo1, Nr0b2, Nrep, Nupr1, Osbpl9, Osgin1, Pacc1, Pah, Palm2akap2, Park7, Pbld1, Pcbp1, Pck1, Pdia3, Pdia5, Pgap6, Pgrmc1, Phlda3, Pigr, Pkdcc, Plbd2, Pnrc1,
Ppa1, Ppp1r3c, Ppp2cb, Proc, Prpf39, Psma1, Psma2, Psma4, Psma5, Psma6, Psmb10, Psmb3, Psmb7, Psmb9, Psmc1, Psmc2, Psmd3, Psmd5, Psme1, Psme2, Psme4, Ptgr1, Pttg1ip, Pxmp2, Pyroxd2,
Rab11a, Rab5if, Rad23b, Rarres2, Rbis, Rbp1, Reln, Retsat, RGD1564906, Rida, Rnase4, Rpl10a, Rpl12, Rpl32, Rps10, Rps15, Rps17, Rrp7a, Sdf2l1, Sdhb, Sec22b, Selenbp1, Selenof, Selenop, Serpina10,
Serpina3c, Serpina3n, Serpinb9, Sh3bgr, Slc22a18, Slc40a1, Snrpel1, Snw1, Sod1, Sod2, Son, Sox4, Spp2, Sptbn1, Srrm2, Srxn1, Ssr2, Stap2, Stard10, Stmp1, Stradb, Stt3b, Sult1a1, Swi5, Tagln2,
Taldo1, Tcp1, Tgif1, Tm4sf4, Tmed9, Tmem176a, Tmem183a, Tmem205, Tmem223, Tnfaip1, Tpt1, Trak2, Tram1, Trappc1, Trim28, Tsen34, Tspan31, Tst, Ttn, Tuba1b, Tubb4b, Tubb5, Txn1, Ube2l6, Ube2r2,
Ubl3, Ugdh, Ugt2b15, Upb1, Uqcrh, Urah, Urod, Usp5, Vmp1, Vps9d1, Vtn, Wdr1, Wfdc2, Ywhah, Zwint
